Gene set: CPC006 HT115 6H-16-hydroxytriptolide-0.08
Species: Homo sapiens
Database: Enrichr library LINCS L1000 Chem Pert
Set type: genes differentially expressed after treatment with a drug or compound
Resource: https://clue.io/

Up-regulated or higher (66):
- ZZEF1 (zinc finger ZZ-type and EF-hand domain containing 1)
- NPEPL1 (aminopeptidase like 1)
- MT1G (metallothionein 1G)
- KIAA0319L (KIAA0319 like)
- ETHE1 (ETHE1 persulfide dioxygenase)
- BBS4 (Bardet-Biedl syndrome 4)
- CRNN (cornulin)
- ZNHIT1 (zinc finger HIT-type containing 1)
- POLR1HASP (POLR1H antisense, pseudogene)
- NCK2 (NCK adaptor protein 2)
- HAVCR1 (hepatitis A virus cellular receptor 1)
- DICER1 (dicer 1, ribonuclease III)
- ZP2 (zona pellucida glycoprotein 2)
- ZSCAN12 (zinc finger and SCAN domain containing 12)
- ANGPT2 (angiopoietin 2)
- MEIS3P1 (Meis homeobox 3 pseudogene 1)
- ZNHIT6 (zinc finger HIT-type containing 6)
- CCL8 (C-C motif chemokine ligand 8)
- BMP1 (bone morphogenetic protein 1)
- ZSCAN16 (zinc finger and SCAN domain containing 16)
- HTR2C (5-hydroxytryptamine receptor 2C)
- MAP2K2 (mitogen-activated protein kinase kinase 2)
- ZNF839 (zinc finger protein 839)
- GPER1 (G protein-coupled estrogen receptor 1)
- ZPBP (zona pellucida binding protein)
- ZNF787 (zinc finger protein 787)
- ZNF93 (zinc finger protein 93)
- ZNRF4 (zinc and ring finger 4)
- CPNE6 (copine 6)
- UBR7 (ubiquitin protein ligase E3 component n-recognin 7)
- BHMT2 (betaine--homocysteine S-methyltransferase 2)
- MTMR7 (myotubularin related protein 7)
- ATRAID (all-trans retinoic acid induced differentiation factor)
- FBXO9 (F-box protein 9)
- CNPPD1 (cyclin Pas1/PHO80 domain containing 1)
- GLI2 (GLI family zinc finger 2)
- PLEKHH3 (pleckstrin homology, MyTH4 and FERM domain containing H3)
- ZNF79 (zinc finger protein 79)
- ZNF84 (zinc finger protein 84)
- AHR (aryl hydrocarbon receptor)
- GYG2 (glycogenin 2)
- ZRSR2 (zinc finger CCCH-type, RNA binding motif and serine/arginine rich 2)
- ECPAS (Ecm29 proteasome adaptor and scaffold)
- COL18A1 (collagen type XVIII alpha 1 chain)
- CGA (glycoprotein hormones, alpha polypeptide)
- ABCC3 (ATP binding cassette subfamily C member 3)
- RADX (RPA1 related single stranded DNA binding protein, X-linked)
- IGFALS (insulin like growth factor binding protein acid labile subunit)
- RAB3GAP2 (RAB3 GTPase activating non-catalytic protein subunit 2)
- KNL1 (kinetochore scaffold 1)
- CACNA1G (calcium voltage-gated channel subunit alpha1 G)
- ZNHIT2 (zinc finger HIT-type containing 2)
- NBR1 (NBR1 autophagy cargo receptor)
- ACBD3 (acyl-CoA binding domain containing 3)
- CYP2E1 (cytochrome P450 family 2 subfamily E member 1)
- CDC5L (cell division cycle 5 like)
- DTNA (dystrobrevin alpha)
- PRPF18 (pre-mRNA processing factor 18)
- ENOX2 (ecto-NOX disulfide-thiol exchanger 2)
- NCR3 (natural cytotoxicity triggering receptor 3)
- ZNF783 (zinc finger protein 783)
- KIAA0753 (KIAA0753)
- CCL17 (C-C motif chemokine ligand 17)
- ZNHIT3 (zinc finger HIT-type containing 3)
- ZYX (zyxin)
- FZD1 (frizzled class receptor 1)

Down-regulated or lower (90):
- AASS (aminoadipate-semialdehyde synthase)
- ACAP1 (ArfGAP with coiled-coil, ankyrin repeat and PH domains 1)
- ADAMTS7 (ADAM metallopeptidase with thrombospondin type 1 motif 7)
- AGO2 (argonaute RISC catalytic component 2)
- AKAP1 (A-kinase anchoring protein 1)
- AKR1C3 (aldo-keto reductase family 1 member C3)
- ANKRD12 (ankyrin repeat domain 12)
- AOX1 (aldehyde oxidase 1)
- AQP1 (aquaporin 1 (Colton blood group))
- ARID5B (AT-rich interaction domain 5B)
- ARSL (arylsulfatase L)
- ATG3 (autophagy related 3)
- ATP5MJ (ATP synthase membrane subunit j)
- ATP6V1E1 (ATPase H+ transporting V1 subunit E1)
- AZGP1 (alpha-2-glycoprotein 1, zinc-binding)
- BCKDK (branched chain keto acid dehydrogenase kinase)
- BCL10 (BCL10 immune signaling adaptor)
- BCR (BCR activator of RhoGEF and GTPase)
- BSPRY (B-box and SPRY domain containing)
- C2orf68 (chromosome 2 open reading frame 68)
- CACNA1I (calcium voltage-gated channel subunit alpha1 I)
- CACNB1 (calcium voltage-gated channel auxiliary subunit beta 1)
- CALU (calumenin)
- CAPN10 (calpain 10)
- CCL5 (C-C motif chemokine ligand 5)
- CD6 (CD6 molecule)
- CD81 (CD81 molecule)
- CENPC (centromere protein C)
- CEP290 (centrosomal protein 290)
- CETN1 (centrin 1)
- CGREF1 (cell growth regulator with EF-hand domain 1)
- CLCNKB (chloride voltage-gated channel Kb)
- CLDN7 (claudin 7)
- CLN3 (CLN3 lysosomal/endosomal transmembrane protein, battenin)
- CYTH1 (cytohesin 1)
- DAXX (death domain associated protein)
- DDX27 (DEAD-box helicase 27)
- DICER1 (dicer 1, ribonuclease III)
- DNAH17 (dynein axonemal heavy chain 17)
- DNAJC4 (DnaJ heat shock protein family (Hsp40) member C4)
- EHD2 (EH domain containing 2)
- EHMT1 (euchromatic histone lysine methyltransferase 1)
- EMC7 (ER membrane protein complex subunit 7)
- EML3 (EMAP like 3)
- EP300 (EP300 lysine acetyltransferase)
- FAH (fumarylacetoacetate hydrolase)
- FBXW10B (F-box and WD repeat domain containing 10B)
- FMO2 (flavin containing dimethylaniline monoxygenase 2)
- FRZB (frizzled related protein)
- FTH1P5 (ferritin heavy chain 1 pseudogene 5)
- FTSJ1 (FtsJ RNA 2'-O-methyltransferase 1)
- GINS2 (GINS complex subunit 2)
- GPAA1 (glycosylphosphatidylinositol anchor attachment 1)
- HDAC6 (histone deacetylase 6)
- HDC (histidine decarboxylase)
- HFE (homeostatic iron regulator)
- HLTF (helicase like transcription factor)
- HSPH1 (heat shock protein family H (Hsp110) member 1)
- HTT (huntingtin)
- IGHM (immunoglobulin heavy constant mu)
- IL17RC (interleukin 17 receptor C)
- INVS (inversin)
- KANSL1L (KAT8 regulatory NSL complex subunit 1 like)
- KCNJ12 (potassium inwardly rectifying channel subfamily J member 12)
- KCNK15 (potassium two pore domain channel subfamily K member 15)
- KLHL21 (kelch like family member 21)
- KXD1 (KxDL motif containing 1)
- LAP3 (leucine aminopeptidase 3)
- LPGAT1 (lysophosphatidylglycerol acyltransferase 1)
- MELK (maternal embryonic leucine zipper kinase)
- MNAT1 (MNAT1 component of CDK activating kinase)
- NOTCH1 (notch receptor 1)
- NRP2 (neuropilin 2)
- PHKB (phosphorylase kinase regulatory subunit beta)
- PLSCR2 (phospholipid scramblase 2)
- PRDX6 (peroxiredoxin 6)
- PTK2B (protein tyrosine kinase 2 beta)
- RAP1GAP (RAP1 GTPase activating protein)
- RFC2 (replication factor C subunit 2)
- RFX1 (regulatory factor X1)
- RGS10 (regulator of G protein signaling 10)
- SESN1 (sestrin 1)
- SGF29 (SAGA complex associated factor 29)
- SLC38A6 (solute carrier family 38 member 6)
- SMNDC1 (survival motor neuron domain containing 1)
- TBC1D1 (TBC1 domain family member 1)
- TP53BP2 (tumor protein p53 binding protein 2)
- VPS26C (VPS26 endosomal protein sorting factor C)
- ZNF148 (zinc finger protein 148)
- ZNF586 (zinc finger protein 586)
